Gene list: dl-alpha tocopherol-1320
Species: Homo sapiens
Database: Harmonizome dataset CMAP Signatures of Differentially Expressed Genes for Small Molecules
Set type: small molecule perturbation
Association: gene-small molecule associations by differential expression of gene following small molecule perturbation
Measurement: gene expression by microarray

Increased expression (98):
ABCA2, ABCF2, ABHD6, ACOX3, AIRIM, AKAP11, ALDH2, ALDH6A1, ANKRD26, AP2A2, AXIN1, AZU1, BAG4, BCR, BPI, CAMSAP2, CCT6A, CIDEC, CPM, CYTH4, DEDD, DLG4, DNAJA4, DNAJB12, DUS2,
EXOC7, FBXL18, FCAR, FSCN1, FUZ, G6PC3, GLCE, GM2A, GNA11, GSDME, GTF2F2, H2AC14, HAB1, HEMK2, HIPK3, HLA-DMA, ITGB4, JUND, KCTD2, KIAA0319L, LAIR2, LZTR1, MAP4, MAP4K2, MAPK3,
MAPKAPK2, MAST2, MIIP, MINDY2, MINDY3, MSRB2, MVK, MYH15, NFS1, OGFR, OR7E47P, PARP12, PATZ1, PBLD, PCYT2, PECR, PIK3CD, PLCG1, PPARD, PTK2B, RASA3, RPL10, RPL13P5, SELPLG, SEMA3F,
SGSM3, SLC4A7, SLC68A1, SMARCA4, SMYD2, SPATA2, ST3GAL4, STAM2, STBD1, SULT1A2, TEDC2, TFIP11, TMEM231, TPR, TTLL1, UBE2NL, UNC93B1, VEGFB, ZBTB43, ZDHHC17, ZNF254, ZNF473, ZNF609

Decreased expression (97):
MLC1, PSKH1, CDKN2D, ZNF280D, NT5M, NR1D2, TCTN2, CDADC1, FKBP9, ERN2, PPP1R3C, ZNF230, CA5BP1, UNC119B, TMEM62, ZC4H2, TSPOAP1, PEX26, KAT2A, MYL5, ACTR3B, ZNF552, CNR2, ADTRP, H1-4,
C21orf91, CHRNA5, TRAF6, STX1A, FGL2, DECR2, ZNF354A, SLC29A3, RPUSD2, CORO7, ZSCAN16, BTBD18, RPL23AP32, TRAPPC14, DNAJC1, ASB6, LRRK1, APOBEC3C, TIMM22, DNMT3B, ENTPD6, TRPS1, CCNT1, RNF126P1, RNF122,
TSPAN32, TMEM134, TRABD, RBM47, MLYCD, ZW10, TGM5, FAM114A1, PEMT, MRPS34, SLC12A9, SAMD9, BICRA, CTSO, PLA2G15, THEM6, FHIT, KLHDC4, TSLIG2, SGTA, WDR91, RCL1, BATF, ZNF250, DTX4,
ARID3B, LOC202181, TMEM160, DNAJC24, XAB2, MED22, SIDT1, CSRNP2, NSUN3, RAC3, ETV4, ZNF35, SP140L, MUL1, TAF15, GTF2IRD1, GNG11, APOL6, ZNF8, ACP3, CIDEB, TXLNG
